SH3BGRL3
Homo sapiens, CM4AI KOLF21J CRISPRi Gene Perturbation Atlas, Harmonizome

Up-regulated genes (237):
TMEM217, CAPN9, SLC18A3, COQ3, TYMS, DRD5, LRRC72, TRIM31, TESPA1, GCNT2, ZNF705A, SPATA25, ABO, GP1BA, CFHR3, RFPL1, GPR55, RS1, DUSP23, KIF2C, ERVW-1, ZNF516, HGFAC, DEFB109B, PADI6,
AMER2, CHI3L2, TMPRSS13, PCK1, THNSL1, DCAF8L2, SMAD7, ARHGEF10, ATM, ACTL8, QNG1, MEOX1, DUXB, PUF60, FOCAD, SFSWAP, CMTM5, PTPRC, HES3, VSX2, ZC3H11B, DSG4, CPLX4, PAGE2B, METTL18,
TACR1, SPACA5, SLC25A31, ESX1, OR10AD1, FBXL8, STRBP, ABCG8, UGT1A8, SPDYE11, LY96, ACCSL, F13B, DNAAF6, CD209, SDSL, STRA8, SLC45A2, BTN2A2, GUCY2F, TCP11X2, NFKB1, PCDHB1, SLAMF7, NPIPB8,
PODXL, SLC35G5, KRT12, SPDYE9, CEP44, CYP1A1, SPAG6, BDKRB1, PLD4, ANKRD2, HOXB2, DMP1, LHFPL7, CEACAM20, SEPHS1, CFI, QTRT2, S100A3, MSMP, PTPN20, HBG1, TEX13C, ACP7, SHCBP1L, USP35,
CORO6, H4C6, ARHGAP32, SCNN1B, C6orf118, TM4SF20, LOC122455342, LDB2, MYEOV, DUOX2, LAPTM5, OR52P1, PRSS55, FZD3, HSD17B7, ATP8B2, PLEK, CHRM4, VAX2, OIT3, AVPR1A, RBM15, CLN3, TLX2, LTK,
COA8, LRP5, HBD, NEBL, TBX5, ISLR, FSTL4, SUMF1, USP26, PIGR, CYP2B6, GPR150, ESAM, MSANTD5, KCNK3, AGTR1, CHRD, LYST, ARHGAP20, GDF7, SPMAP2L, GABRR1, PMCH, BPIFC, ZNF559,
CTRB1, DUSP8, AADACL4, GSTT4, MAN2A1, SMN1, ADAM29, SPTBN5, ULBP1, COX7B2, PAG1, LDHD, COL10A1, GAL3ST2, RARS2, FUT6, ARAP2, DDX4, MCHR2, SYCP2, DMRT1, ADGRE3, CCDC51, TBX1, IGF2BP2,
CCDC177, SNX9, COL20A1, ADAM18, MAGEC3, ABCC9, PRSS41, VSIR, ANGPTL5, STRN3, DAZAP2, RAX, TEX35, HNRNPUL1, ZNF280A, CDSN, NPAS4, ACTR3C, OCM, GPR141, ARL13A, PMP2, SKOR2, GADL1, TYR,
GARIN4, SLC17A8, KCTD14, CSF1R, DEFB1, SLC6A4, FPR1, CSTL1, MOCS1, C1orf162, SIRPA, GALNT5, RNF122, GYPB, ALX1, XCR1, LEP, JAK1, NSG2, GUCY2D, MRPL51, AWAT2, TRIM9, TMT1A, MFSD1,
WEE1, MINAR2, L3MBTL4, ESRP1, TPTE, FRS3, ADCY2, DOK7, SCNN1D, IBSP, ASCL2, GAS2L2
